Organism: Homo sapiens
Source: Enrichr library LINCS L1000 Chem Pert
Set type: genes differentially expressed after treatment with a drug or compound
Resource: https://clue.io/

Up-regulated or higher (57):
MRPS16, ASRGL1, UBR7, KAT8, WSB1, PPIC, PAX4, TCP10L3, MAPKAPK2, CREB3L1, IL6ST, PKLR, TAF4, CTSL, TALDO1, NUP214, DUT, SULT1E1, IPO9, CADM4, CLU, CEP76, TICAM1, TMEM144, CTNNAL1,
AGPAT1, AP1M2, PATJ, NSUN6, ATG9A, ASB4, REEP4, ZNF329, CCND2, PCNA, ABHD6, ANKRD12, PLCE1, IGF1R, CPD, PLPBP, DOCK6, CCND1, CPSF4, H2BC8, TANC2, PWP1, ABI2, KCNMA1, ARID4B,
CFAP68, AUP1, IL21R, ITGB1BP1, ZP2, TCEAL4, NOS2

Down-regulated or lower (31):
- ABCF3 (ATP binding cassette subfamily F member 3)
- ACOX1 (acyl-CoA oxidase 1)
- ADCK2 (aarF domain containing kinase 2)
- ADGRE5 (adhesion G protein-coupled receptor E5)
- AOAH (acyloxyacyl hydrolase)
- AP3S2 (adaptor related protein complex 3 subunit sigma 2)
- ARHGAP25 (Rho GTPase activating protein 25)
- ARL6IP4 (ARF like GTPase 6 interacting protein 4)
- ATP2A3 (ATPase sarcoplasmic/endoplasmic reticulum Ca2+ transporting 3)
- BBX (BBX high mobility group box domain containing)
- BCAT2 (branched chain amino acid transaminase 2)
- BTBD7 (BTB domain containing 7)
- CAPRIN1 (cell cycle associated protein 1)
- CASP10 (caspase 10)
- CD7 (CD7 molecule)
- CLDN7 (claudin 7)
- CNOT6 (CCR4-NOT transcription complex subunit 6)
- CYP51A1 (cytochrome P450 family 51 subfamily A member 1)
- DHRS12 (dehydrogenase/reductase 12)
- DKC1 (dyskerin pseudouridine synthase 1)
- DNAJC16 (DnaJ heat shock protein family (Hsp40) member C16)
- FEZ2 (fasciculation and elongation protein zeta 2)
- GATA3 (GATA binding protein 3)
- GOLPH3L (golgi phosphoprotein 3 like)
- GPD2 (glycerol-3-phosphate dehydrogenase 2)
- GRM4 (glutamate metabotropic receptor 4)
- H3C11 (H3 clustered histone 11)
- KIF5C (kinesin family member 5C)
- LIMCH1 (LIM and calponin homology domains 1)
- PTPRC (protein tyrosine phosphatase receptor type C)
- SPAG7 (sperm associated antigen 7)

Set: CPC006 SW620 6H-darinaparsin-10.0
